Organism: Homo sapiens
Source: Enrichr library LINCS L1000 Chem Pert
Set type: genes differentially expressed after treatment with a drug or compound
Resource: https://clue.io/

Up-regulated or higher (111):
ABL1 ACTR1A ADAM20 ADGRB1 ADGRE5 AGL AK2 ALDH9A1 ALDOA AMOT ANKRD12 AOX1 AP3S2 AQP1 ARHGAP25 ARHGAP28 ASCL1 ASMT ATP6V0E1 ATP9A ATXN7L1 B4GALT1 BAHD1 BATF CA12
CACNA1D CACNB2 CACYBP CAPRIN1 CASKIN2 CASP10 CASP6 CBFA2T2 CCR3 CD40 CD47 CD6 CD81 CDC20 CDC40 CDK2 CDK4 CDS2 CFAP45 CGREF1 CHRDL1 CIZ1 CLASP2 CLCN7 CLCNKB
CLEC1B CLN3 CLN5 CLPP CLPX CLTA CRISP1 CRK CTBP2 CYB5B DENR DHRS12 DHRS2 DLGAP1 DLGAP4 DNAJC9 DSG2 DTL EAPP EDEM1 EP400 EPHA3 ETS2 FBXO11 FBXO38
FICD FRS2 GAR1 GHR GNB5 GNG5 GOLGA1 GPR12 GSDME GUCY1B1 HADHB HCG4B HERC5 HLF HLTF HOOK1 HUS1 ICAM1 JPT2 KIAA0753 MISP MSH6 NAXD NET1 NOS3
NOTCH1 NR0B1 PCNX4 PMAIP1 PRB1 RETREG2 RPL39L STK10 TCTA TRIM13 TRIM2

Down-regulated or lower (54):
- ABCF2 (ATP binding cassette subfamily F member 2)
- ADARB1 (adenosine deaminase RNA specific B1)
- ADCK2 (aarF domain containing kinase 2)
- APBA1 (amyloid beta precursor protein binding family A member 1)
- ARHGAP26 (Rho GTPase activating protein 26)
- AVEN (apoptosis and caspase activation inhibitor)
- BCAR3 (BCAR3 adaptor protein, NSP family member)
- CALU (calumenin)
- CAPN10 (calpain 10)
- CCDC59 (coiled-coil domain containing 59)
- CCND2 (cyclin D2)
- CDK10 (cyclin dependent kinase 10)
- CHD8 (chromodomain helicase DNA binding protein 8)
- COPZ1 (coat protein complex I subunit zeta 1)
- DR1 (down-regulator of transcription 1)
- EID1 (EP300 interacting inhibitor of differentiation 1)
- EZH2 (enhancer of zeste 2 polycomb repressive complex 2 subunit)
- FDFT1 (farnesyl-diphosphate farnesyltransferase 1)
- FGF14 (fibroblast growth factor 14)
- GFI1B (growth factor independent 1B transcriptional repressor)
- HFE (homeostatic iron regulator)
- HSPG2 (heparan sulfate proteoglycan 2)
- HUS1 (HUS1 checkpoint clamp component)
- ID3 (inhibitor of DNA binding 3)
- ID4 (inhibitor of DNA binding 4)
- IGFALS (insulin like growth factor binding protein acid labile subunit)
- IL17RC (interleukin 17 receptor C)
- IMPG1 (interphotoreceptor matrix proteoglycan 1)
- IPO9 (importin 9)
- ITCH (itchy E3 ubiquitin protein ligase)
- ITGB3 (integrin subunit beta 3)
- JAG2 (jagged canonical Notch ligand 2)
- LDB3 (LIM domain binding 3)
- MFNG (MFNG O-fucosylpeptide 3-beta-N-acetylglucosaminyltransferase)
- MTERF3 (mitochondrial transcription termination factor 3)
- NPAS2 (neuronal PAS domain protein 2)
- P2RY2 (purinergic receptor P2Y2)
- PHC1 (polyhomeotic homolog 1)
- PIGH (phosphatidylinositol glycan anchor biosynthesis class H)
- PTPN21 (protein tyrosine phosphatase non-receptor type 21)
- RAC2 (Rac family small GTPase 2)
- RELB (RELB proto-oncogene, NF-kB subunit)
- REX1BD (required for excision 1-B domain containing)
- SNHG20 (small nucleolar RNA host gene 20)
- SULT1E1 (sulfotransferase family 1E member 1)
- TADA3 (transcriptional adaptor 3)
- TAF6 (TATA-box binding protein associated factor 6)
- TAFAZZIN (tafazzin, phospholipid-lysophospholipid transacylase)
- TBC1D1 (TBC1 domain family member 1)
- TRPM3 (transient receptor potential cation channel subfamily M member 3)
- UBE3C (ubiquitin protein ligase E3C)
- ZNF821 (zinc finger protein 821)
- ZNF83 (zinc finger protein 83)
- ZWILCH (zwilch kinetochore protein)

Gene set: CPC015 A549 24H-pha 665752-10.0
